CPC006 SNUC4 6H-auranofin-10.0
Homo sapiens, Enrichr library LINCS L1000 Chem Pert

Set type: genes differentially expressed after treatment with a drug or compound
Resource: https://clue.io/

Up-regulated or higher (94):
- CPNE3 (copine 3)
- AURKA (aurora kinase A)
- KDM4A (lysine demethylase 4A)
- ZNRF4 (zinc and ring finger 4)
- GDF3 (growth differentiation factor 3)
- CXCR4 (C-X-C motif chemokine receptor 4)
- CCDC59 (coiled-coil domain containing 59)
- PRAMEF11 (PRAME family member 11)
- ZNHIT6 (zinc finger HIT-type containing 6)
- NRTN (neurturin)
- PDS5A (PDS5 cohesin associated factor A)
- ZNF839 (zinc finger protein 839)
- COCH (cochlin)
- RGS10 (regulator of G protein signaling 10)
- SYNRG (synergin gamma)
- TMEM109 (transmembrane protein 109)
- PMVK (phosphomevalonate kinase)
- BMAL1 (basic helix-loop-helix ARNT like 1)
- NR3C2 (nuclear receptor subfamily 3 group C member 2)
- ZYX (zyxin)
- GM2A (ganglioside GM2 activator)
- HUNK (hormonally up-regulated Neu-associated kinase)
- HSPA13 (heat shock protein family A (Hsp70) member 13)
- TOX4 (TOX high mobility group box family member 4)
- SQOR (sulfide quinone oxidoreductase)
- ZNF787 (zinc finger protein 787)
- TMPRSS3 (transmembrane serine protease 3)
- ZNF84 (zinc finger protein 84)
- ZNHIT3 (zinc finger HIT-type containing 3)
- IL1R1 (interleukin 1 receptor type 1)
- HNRNPF (heterogeneous nuclear ribonucleoprotein F)
- LRPAP1 (LDL receptor related protein associated protein 1)
- TRAM2 (translocation associated membrane protein 2)
- PTMA (prothymosin alpha)
- ITPKA (inositol-trisphosphate 3-kinase A)
- NR3C1 (nuclear receptor subfamily 3 group C member 1)
- CGGBP1 (CGG triplet repeat binding protein 1)
- LILRB3 (leukocyte immunoglobulin like receptor B3)
- NCR1 (natural cytotoxicity triggering receptor 1)
- C11orf71 (chromosome 11 open reading frame 71)
- IL17RC (interleukin 17 receptor C)
- EXT1 (exostosin glycosyltransferase 1)
- CRK (CRK proto-oncogene, adaptor protein)
- RAMP2 (receptor activity modifying protein 2)
- ITIH4 (inter-alpha-trypsin inhibitor heavy chain 4)
- CAPRIN1 (cell cycle associated protein 1)
- NEU2 (neuraminidase 2)
- ZP2 (zona pellucida glycoprotein 2)
- ZNF93 (zinc finger protein 93)
- LDB3 (LIM domain binding 3)
- BCAR3 (BCAR3 adaptor protein, NSP family member)
- ZPBP (zona pellucida binding protein)
- COPS7B (COP9 signalosome subunit 7B)
- ZNHIT1 (zinc finger HIT-type containing 1)
- CD164 (CD164 molecule)
- MPP3 (MAGUK p55 scaffold protein 3)
- CFAP68 (cilia and flagella associated protein 68)
- POLR2I (RNA polymerase II subunit I)
- LINC00115 (long independently transcribed non-coding RNA 115)
- POLR1HASP (POLR1H antisense, pseudogene)
- ZNF79 (zinc finger protein 79)
- ZSCAN12 (zinc finger and SCAN domain containing 12)
- ZZEF1 (zinc finger ZZ-type and EF-hand domain containing 1)
- CMPK1 (cytidine/uridine monophosphate kinase 1)
- OGT (O-linked N-acetylglucosamine (GlcNAc) transferase)
- IGHA1 (immunoglobulin heavy constant alpha 1)
- PRCP (prolylcarboxypeptidase)
- CD81 (CD81 molecule)
- MTCL1 (microtubule crosslinking factor 1)
- ZRSR2 (zinc finger CCCH-type, RNA binding motif and serine/arginine rich 2)
- CD40 (CD40 molecule)
- INTS9 (integrator complex subunit 9)
- NTRK2 (neurotrophic receptor tyrosine kinase 2)
- AKAP13 (A-kinase anchoring protein 13)
- KNG1 (kininogen 1)
- DHX38 (DEAH-box helicase 38)
- EPHA3 (EPH receptor A3)
- KCNH4 (potassium voltage-gated channel subfamily H member 4)
- DMWD (DM1 locus, WD repeat containing)
- INO80B (INO80 complex subunit B)
- KCNK7 (potassium two pore domain channel subfamily K member 7)
- QTGAL (queuosine-tRNA galactosyltransferase)
- ZSCAN16 (zinc finger and SCAN domain containing 16)
- COPZ1 (coat protein complex I subunit zeta 1)
- AGL (amylo-alpha-1,6-glucosidase and 4-alpha-glucanotransferase)
- SLC25A46 (solute carrier family 25 member 46)
- NOX4 (NADPH oxidase 4)
- ANKRD12 (ankyrin repeat domain 12)
- ADD3 (adducin 3)
- ACAA2 (acetyl-CoA acyltransferase 2)
- IL16 (interleukin 16)
- ITGA4 (integrin subunit alpha 4)
- PRKCI (protein kinase C iota)
- TCP10L3 (t-complex 10 like 3 (pseudogene))

Down-regulated or lower (111):
PGGHG, PAPPA2, AMZ2, DDR2, GFI1B, ACTL7A, CCL18, STXBP2, DNTTIP2, DICER1, CACNG4, DHX9, AP3S2, ATP6V1E1, ELK4, ASPH, ARID5B, AKR1C1, ENSA, ATP5PO, STX1A, LILRA5, SMNDC1, ALX1, CSTF1,
EIF2B3, LINC01565, BCL10, PPP2R5D, HBB, LMBR1L, COL8A1, FGFR2, MTHFD2, PRKAG2, HOXA11, ANXA11, NUDT21, ARHGAP33, CLDN7, CREBBP, BABAM2, ARHGAP28, CD6, PIP4K2C, TDRD3, ADO, PPID, DSG2, CNMD,
DAB1, BCKDK, PPP2R5B, OXA1L, DEPDC5, PRSS23, FLT1, HADHB, CD55, DPYD, MTFR1, ANG, CLU, FAM13A, ARPC2, ABCF3, CEP83, FBXO5, ATRX, CACNB1, ATXN7L1, DBR1, CREB3L1, ASMT, MAMLD1,
GBP2, CDC5L, CD86, CYP3A43, NOP16, EMC7, CCHCR1, AAK1, YJU2, DNAI2, RETREG2, FOXG1, CA12, BMP7, IGFBP1, AQP1, CD8A, DHRS2, LST1, YKT6, CLN5, BLK, CORIN, MIA2, PTPN13,
AK2, LMAN2L, CIAO3, AHNAK, DNAH3, BGN, APEH, GPX1, AVEN, KCNN4, AZGP1P1
